Organism: Homo sapiens
Source: Enrichr library LINCS L1000 Chem Pert
Set type: genes differentially expressed after treatment with a drug or compound
Resource: https://clue.io/

Up-regulated or higher (118):
- ABCA1 (ATP binding cassette subfamily A member 1)
- ABCB8 (ATP binding cassette subfamily B member 8)
- ABCC6 (ATP binding cassette subfamily C member 6)
- ABCE1 (ATP binding cassette subfamily E member 1)
- ADCYAP1 (adenylate cyclase activating polypeptide 1)
- ADH5 (alcohol dehydrogenase 5 (class III), chi polypeptide)
- ADSL (adenylosuccinate lyase)
- AGRN (agrin)
- AIF1 (allograft inflammatory factor 1)
- AK2 (adenylate kinase 2)
- AKR1C3 (aldo-keto reductase family 1 member C3)
- AKT1 (AKT serine/threonine kinase 1)
- AMOT (angiomotin)
- ANK2 (ankyrin 2)
- APOC1 (apolipoprotein C1)
- ARHGAP19 (Rho GTPase activating protein 19)
- ARHGAP25 (Rho GTPase activating protein 25)
- ARMH3 (armadillo like helical domain containing 3)
- ARSD (arylsulfatase D)
- ASPHD1 (aspartate beta-hydroxylase domain containing 1)
- ATP2A2 (ATPase sarcoplasmic/endoplasmic reticulum Ca2+ transporting 2)
- AURKA (aurora kinase A)
- B4GALT3 (beta-1,4-galactosyltransferase 3)
- BIRC2 (baculoviral IAP repeat containing 2)
- CA3 (carbonic anhydrase 3)
- CAPN1 (calpain 1)
- CASP10 (caspase 10)
- CCNA2 (cyclin A2)
- CCND2 (cyclin D2)
- CD84 (CD84 molecule)
- CDKN2D (cyclin dependent kinase inhibitor 2D)
- CEP76 (centrosomal protein 76)
- CHD5 (chromodomain helicase DNA binding protein 5)
- CLCN7 (Cl-/H+ antiporter 7)
- CLEC4A (C-type lectin domain family 4 member A)
- CLOCK (clock circadian regulator)
- COPS7B (COP9 signalosome subunit 7B)
- COPS8 (COP9 signalosome subunit 8)
- CPD (carboxypeptidase D)
- CRHR2 (corticotropin releasing hormone receptor 2)
- CRK (CRK proto-oncogene, adaptor protein)
- CST8 (cystatin 8)
- CTRB2 (chymotrypsinogen B2)
- CUL5 (cullin 5)
- CYP2A7P1 (cytochrome P450 family 2 subfamily A member 7 pseudogene 1)
- DCLK1 (doublecortin like kinase 1)
- DCPH1 (damage control phosphatase 1)
- DICER1 (dicer 1, ribonuclease III)
- DLGAP1 (DLG associated protein 1)
- DPF2 (double PHD fingers 2)
- DSG2 (desmoglein 2)
- EI24 (EI24 autophagy associated transmembrane protein)
- EPHB2 (EPH receptor B2)
- EPM2A (EPM2A glucan phosphatase, laforin)
- ESPN (espin)
- ESR1 (estrogen receptor 1)
- ETV2 (ETS variant transcription factor 2)
- FAM163A (family with sequence similarity 163 member A)
- FERMT2 (FERM domain containing kindlin 2)
- GAR1 (GAR1 ribonucleoprotein)
- GNL3L (G protein nucleolar 3 like)
- GRM4 (glutamate metabotropic receptor 4)
- HACD3 (3-hydroxyacyl-CoA dehydratase 3)
- HECA (HECA ribonucleoprotein granule regulator)
- HSPA13 (heat shock protein family A (Hsp70) member 13)
- HTR3A (5-hydroxytryptamine receptor 3A)
- HUS1 (HUS1 checkpoint clamp component)
- IGFBP1 (insulin like growth factor binding protein 1)
- IQGAP1 (IQ motif containing GTPase activating protein 1)
- KCNK7 (potassium two pore domain channel subfamily K member 7)
- KLHL27 (kelch like family member 27)
- LAMB4 (laminin subunit beta 4)
- LHCGR (luteinizing hormone/choriogonadotropin receptor)
- LOXL1 (lysyl oxidase like 1)
- LPGAT1 (lysophosphatidylglycerol acyltransferase 1)
- MAP2K2 (mitogen-activated protein kinase kinase 2)
- MEIS3P1 (Meis homeobox 3 pseudogene 1)
- MVB12B (multivesicular body subunit 12B)
- MYCBP (MYC binding protein)
- NBR1 (NBR1 autophagy cargo receptor)
- NCR3 (natural cytotoxicity triggering receptor 3)
- OPRM1 (opioid receptor mu 1)
- OR7C1 (olfactory receptor family 7 subfamily C member 1)
- PCM1 (pericentriolar material 1)
- PKP3 (plakophilin 3)
- PPP2R3B (protein phosphatase 2 regulatory subunit B''beta)
- PRKX (protein kinase cAMP-dependent X-linked catalytic subunit)
- PSMB5 (proteasome 20S subunit beta 5)
- RARB (retinoic acid receptor beta)
- RASGRF1 (Ras protein specific guanine nucleotide releasing factor 1)
- SHC1 (SHC adaptor protein 1)
- SLC26A1 (solute carrier family 26 member 1)
- SOX11 (SRY-box transcription factor 11)
- SPACA9 (sperm acrosome associated 9)
- SPINK2 (serine peptidase inhibitor Kazal type 2)
- ST3GAL6 (ST3 beta-galactoside alpha-2,3-sialyltransferase 6)
- STIMATE (STIM activating enhancer)
- SUGCT (succinyl-CoA:glutarate-CoA transferase)
- TAX1BP3 (Tax1 binding protein 3)
- TMT1A (thiol methyltransferase 1A)
- TP53BP1 (tumor protein p53 binding protein 1)
- TRIM13 (tripartite motif containing 13)
- VPS26C (VPS26 endosomal protein sorting factor C)
- XK (X-linked Kx blood group antigen, Kell and VPS13A binding protein)
- ZNF365 (zinc finger protein 365)
- ZNF586 (zinc finger protein 586)
- ZNF783 (zinc finger protein 783)
- ZNF787 (zinc finger protein 787)
- ZNF79 (zinc finger protein 79)
- ZNHIT2 (zinc finger HIT-type containing 2)
- ZNHIT3 (zinc finger HIT-type containing 3)
- ZNHIT6 (zinc finger HIT-type containing 6)
- ZSCAN12 (zinc finger and SCAN domain containing 12)
- ZWILCH (zwilch kinetochore protein)
- ZWINT (ZW10 interacting kinetochore protein)
- ZXDB (zinc finger X-linked duplicated B)
- ZXDC (ZXD family zinc finger C)
- ZYX (zyxin)

Down-regulated or lower (108):
ACOT7, ACTB, ADAM22, ALDH1A2, ALDOB, ANKRA2, AP1M2, APBA1, APBA2, APC2, ARHGAP15, ARPC2, ASAP3, ASPH, ASTN1, ATOX1, ATP2A3, ATP6V0E1, ATP6V1D, B4GALT7, BAHCC1, BBS4, BCKDHB, BCL6, BCL7A,
BCLAF1, BFAR, BPI, BRD3OS, BRD7, CAPG, CAPZA2, CARMIL1, CASP1, CCDC33, CCDC40, CCL5, CCT3, CDC25A, CEBPE, CEP85, CHMP6, CIAO3, CSH1, CTNND1, CTTN, DCUN1D4, DHCR24, DICER1, DNAI2,
DOCK6, DOP1A, DUSP1, EHMT1, EIF4A1, ENDOU, ESRRA, ETF1, FGF2, FOLR1, FTCD, GABBR1, GABRG2, GAPDH, GINS3, GIP, GNPTAB, GPR65, GUCY1A2, H2AC6, HLA-DRA, HNRNPM, HSPG2, IER3IP1, IKBKE,
IL27RA, IPO13, ITGB2, LHX2, LSM14A, MARS1, ME2, NPM1, NR2E3, NRAS, NRG1, NUDT21, OR10J1, PAICS, POP4, PPY, PSD3, PSMG1, PVALB, PVR, RAB3GAP1, RFX5, RRN3, RRP8, SHLD2,
SMNDC1, ST3GAL5, STK10, TCERG1, TJP1, TRAM2, UBE3C, ZMYM2

Set: CPC009 MCF7 24H-geldanamycin-10.0
